Amoxapine-313 mg/kg in CMC-Rat-Heart-1d
Rattus norvegicus, Enrichr library DrugMatrix

Set type: genes differentially expressed in rat or human cells and tissues after a compound
Resource: https://ntp.niehs.nih.gov/drugmatrix/

Up-regulated or higher (307):
Abcf2, Abhd18, Abra, Acaa2, Acadl, Acadm, Acads, Acadvl, Ackr3, Acox1, Acsl1, Acss2, Actn2, Adam10, Adamts1, Adprhl1, Agl, Aifm1, Ak3, Akr1b1, Aldh6a1, Amfr, Ankmy2, Apoo, Aqp7,
Arhgap18, Arl8b, Atf3, Atp5f1c, Atp5f1d, Atp5mc1, Atp5mc2, Atp5pb, Atp5po, Bag3, Bhlhe41, Bmpr2, Bnip3l, Bpnt1, Brox, Bsg, Btg2, Bud31, C1h19orf81, Ca14, Calm3, Canx, Card19, Cavin1, Cbr4,
Ccdc47, Ccl5, Ccng1, Cd36, Cd48, Cd63, Cdc42, Cdk11bl1, Cdk19, Cebpd, Ciapin1, Cipc, Cisd1, Cisd2, Ckm, Clpx, Cnppd1, Coq7, Cox14, Cox7b, Cox8b, Cpd, Cpt1b, Creg1, Crem,
Csde1, Csrp3, Ctsf, Ctss, Cul3, Cxxc5, Cycs, Cyp2e1, Dcn, Dcxr, Ddi2, Ddx6, Decr1, Dennd2b, Depp1, Dnaja2, Dnajb6, Dnpep, Dusp7, Dynll1, Echs1, Eef1b2, Eif4ebp1, Ephx2, Etf1,
Fam98a, Fh, Fhl1, Folr1, Fos, Fth1, Fundc1, Fyttd1, G0s2, G3bp2, Gbe1, Gdi2, Gja1, Glul, Got2, Gpc1, Gpr21, Gspt1, Gstp1, H1f0, Hadh, Herpud1, Hibadh, Hmga2, Hprt1,
Hsbp1, Hspa5, Hspa8, Hspb6, Hspb8, Ibsp, Id1, Id3, Idh3g, Ier2, Irf2bpl, Ivd, Ivns1abp, Jade1, Jun, Junb, Kat2b, Kctd1, Klc1, Klf4, Klf6, Kmt5a, Kmt5c, Lamp2, Ldaf1,
Ldb3, Ldhal1, Ldhb, Lias, Lmod2, LOC494529, LOC685548, Man2c1, Map2k1, Marchf6, Mavs, Mcl1, Mdh2, Mfn2, Mgst1, Mmp14, Mpc1, Mrfap1, Mrpl30, Mrps27, Mrps35, Mrps9, Mtarc2, Mtus1, Mybpc3,
Myl3, Mylk3, Mypn, Napa, Ndrg4, Ndufa10l1, Nedd4, Nedd8, Nfe2l2, Nme2, Nnt, Nr1d2, Nrbp2, Nsa2, Nsmaf, Ntmt1, Oas1k, Osgin1, Oxr1, Pacsin2, Pbld1, Pdia3, Pdk1, Pdk2, Pdp1,
Penk, Per1, Pfdn5, Pfkm, Pgam1, Pklr, Plaat3, Plk2, Pln, Plpbp, Pnpla2, Ppargc1a, Ppm1b, Ppp1cb, Ppp1r3c, Ppp2ca, Prdx2, Prodh1, Psma1, Psma5, Psma6, Psmc1, Psmc5, Psmd6, Psme1,
Ptgr1, Ptpn11, Pts, Pxmp2, Qki, Rab11a, Rab11fip5, Rab12, Rab5a, Ramp2, Rd3l, Retreg1, Rgs5, Rheb, Rhot1, Rpl10, Rpl10a, Rpl6, Rps20, Rraga, RT1-Da, Samm50, Schip1, Scn7a, Sdcbp,
Secisbp2l, Selenoi, Selenop, Shb, Sik1, Slc12a7, Slc16a1, Slc25a20, Slc25a30, Slc25a4, Slc35f5, Slc3a2, Snn, Snw1, Snx33, Sod1, Sod2, Sorbs1, Sorbs2, Sparc, Spink8, Srgn, Srsf11, Suclg1, Dst,
Swi5, Sypl1, Tcp11l2, Tdrd7, Tle5, Tmem134, Tmem204, Tmod1, Tnfsf12, Tpd52l1, Tsc22d1, Tsc22d3, Ttn, Txnip, Ube2b, Ube2g2, Ubl3, Uqcrc2, Urod, Use1, Usp2, Utp3, Wdr13, Xirp1, Ybx1,
Ybx3, Ypel3, Zbtb7a, Zfp330, Zfp36, Zfp36l1, Zfx

Down-regulated or lower (293):
Timm10, Rnf7, Hrg, Copa, Oxa1l, Osbpl9, Tagln2, Rbbp7, Shank3, Kdelr1, Cav1, Rcan2, Rps17, Atp5mf, Slc25a3, Pmp22, Ndufa3, Egln1, Dram2, C19h1orf198, Serbp1, Sox18, Rpsa, Rpl23, Akt2,
Cmpk1, Lhfpl6, Fads3, Inhbe, Irf9, Dusp11, Igfbp5, Fgf9, Ccdc80, Cog2, Kcna2, Mrpl17, Arap1, Tmed9, Ccn2, LOC120102456, Hnrnpk, Rps15, Babam1, Anp32e, Hltf, Ehd2, Ctbp1, Timm21, Gask1b,
C18h18orf32, Nptxr, Akt1, Fbln5, RGD1561117, Wdr83os, Myh11, Hand1, Cavin2, Kcnt1, Nrep, Dot1l, Bgn, Plcg1, Mlip, Igfbp3, Sert1, Pcsk6, Loxl1, Lamp1, Dennd5a, Nap1l4, Nlgn2, Adora3, Ltbp4,
Rps6, Dlat, Apln, Atp1b1, LOC690109, Hdac7, Eln, P4hb, Cox5a, Tubb4b, Cuta, Lgals1, Popdc2, Pnp, Ldha, Rnps1, Mmrn2, Tubb5, Slc4a3, Bmal1, Rrp7a, Ghdc, Tpm4, Churc1, Tarbp2,
Pmm2, Mif, Kdelr2, Wsb2, Pabir1, Nisch, Golga7, Ran, Rarres2, Gpx3, Slc6a8, Tpm1, Tfrc, Cox6a2, Rps11, Cidea, Atp5f1a, Hk1, Hopx, Mrpl53, Immt, Tomm22, Tpt1, Col5a3, Ndufb10,
Rab3a, Tmem256, Ucp2, Ndufv2, Rpl12, Pgap6, Mfap5, Git1, Prkar2a, Psmb7, Dyrk2, Snx3, Kansl3, Aopep, Myh9, Pfdn1, Alas1, Ngdn, Hacd1, Uqcrh, Gda, Ndufb7, Slpi, Ppp2r1b, Rps3a,
Tpm2, Rpl35a, Pcca, Ptcd3, Ndufs2, Egln3, Akr1c14, Fblim1, Tln2, Col4a1, Cs, Clk3, Strn4, Ndufb8, Prr14, Chchd3, Smpd1, Prph, Guk1, Vegfb, Ssr2, Tns1, Cxcl12, Mast4, Flna,
Col6a3, Chd4, Vwf, Tmem38a, Ergic1, Clu, Tcp1, Anxa1, Mmp15, Chst10, Inha, Coa5, Mcrip2, Plec, Uqcc1, Bola3, Hcfc1r1, Eef1g, Ccn3, Tmem82, Pitpnb, Hspb7, Tagln, Cfl1, Rps7-ps20,
Rpl32, Mef2a, Pecr, Hrc, Fhl2, Mag, Cope, Mtm1, Pcolce, Fndc1, Src, Tacr1, Trim28, Slc38a2, Mgp, Selenof, RGD1561181, Fez2, Kiaa1191, Mmp2, Usp5, Col4a5, Col14a1, Araf, Clns1a,
Rtl8a, Smad5, Tmem65, Gypc, Ehd4, Btbd1, Htra1, Lmcd1, Vps51, Lsm5, Tuba1b, Vim, Tln1, Lum, Dus1l, Rhoc, Mrps16, Tnni3k, Rpl29, Ndufs6, Acta1, Crat, Lgals3bp, Baat, Rhoa,
S100a4, Fbxw11, Hspe1, Csrp1, Arl2bp, Glod5, Myadm, Arhgef7, Pdk4, Sptbn1, Spop, Phldb1, Timm13, Inpp5a, Alas2, Kgd4, Gadd45a, Palm2akap2, Grn, Rbpms, Banf1, Eif4a1, Fam111a, Rps19, Gnb1,
Calm2, Micos10, Stard7, Rtn1, Alkbh3, Ube2l3, Ywhah, Khk, Dsp, Park7, Pla2g5, Itga7, Rps8, Itgb1bp2, Atp5mc3, Adam15, Col5a1, Postn
